Organism: Homo sapiens
Source: Harmonizome dataset NIBR DRUG-seq U2OS MoA Box Gene Expression Profiles
Set type: drug perturbation
Association: gene-drug perturbation associations by differential expression of gene following drug perturbation
Measurement: gene expression by RNA-seq

Increased expression (26):
- MMP9 (matrix metallopeptidase 9)
- HSP90AB1 (heat shock protein 90 alpha family class B member 1)
- PLD6 (phospholipase D family member 6)
- RPS28 (ribosomal protein S28)
- NPC2 (NPC intracellular cholesterol transporter 2)
- CCT7 (chaperonin containing TCP1 subunit 7)
- RPL32 (ribosomal protein L32)
- COL20A1 (collagen type XX alpha 1 chain)
- DNAJC8 (DnaJ heat shock protein family (Hsp40) member C8)
- TRIM47 (tripartite motif containing 47)
- SNRPA (small nuclear ribonucleoprotein polypeptide A)
- TRAF1 (TNF receptor associated factor 1)
- NFKBIA (NFKB inhibitor alpha)
- PDLIM4 (PDZ and LIM domain 4)
- RPS29 (ribosomal protein S29)
- RPS17 (ribosomal protein S17)
- RPL27A (ribosomal protein L27a)
- SRP14 (signal recognition particle 14)
- FHOD1 (formin homology 2 domain containing 1)
- CTNNB1 (catenin beta 1)
- BUB1B (BUB1 mitotic checkpoint serine/threonine kinase B)
- C12orf57 (chromosome 12 open reading frame 57)
- UACA (uveal autoantigen with coiled-coil domains and ankyrin repeats)
- MRPS23 (mitochondrial ribosomal protein S23)
- DHX40 (DEAH-box helicase 40)
- THOC6 (THO complex subunit 6)

Decreased expression (342):
DPP7, UBE2S, NDUFV2, TIPRL, PHF1, MOB3B, SELENOW, EEF1B2, CDK10, MIS18A, MT1E, NPPB, BOLA1, MFAP5, SMIM10L1, TUBB6, SURF2, CLPB, SETD5, SUCLA2, QSOX2, TAGLN2, ZNF695, TXN2, PDLIM2,
RHPN2, PCNX3, CAV1, SDC4, NME2, S100A10, SERF2, MYDGF, USP32, MSRB1, DNAJC25-GNG10, COX19, CMC2, PEA15, POLR3H, KRT81, EARS2, MED30, ZBTB44, SCRIB, SNAPC1, ZNF404, NCK2, MTCH2, KCNMA1,
VTI1B, SIRT6, ATF4, CD70, AP1M2, SDC3, PLEKHG4, CLDN12, LRRC58, PYDC1, RASSF4, RBSN, HIRA, MAB21L4, YBX3, CDPF1, AJUBA, RPF1, NPTN, POLR2J2, DDX28, TXNL4A, JPT1, GMDS, MCFD2,
LSM10, BNIP3, TPT1, SLC44A2, MAK16, SMAD7, MPLKIP, AHCY, PRIMPOL, EDN2, ECH1, CA12, PEX13, CC2D2A, NUDT19, CEBPD, TRIM3, BECN1, PLP2, RASSF2, TMEM184B, KRT80, ASRGL1, AK2, PYCR2,
COG3, PFDN1, BRAF, SLC37A4, TARDBP, BMP4, RPS19BP1, METTL2A, TP53RK, NDST1, MYL6B, EIF2AK2, TMED3, NUTF2, PYURF, MGME1, COA4, TNFRSF12A, C11orf71, SAP30, RGPD1, GTPBP8, CRTAC1, ZNF672, DHTKD1,
HECTD3, SIKE1, ZNF706, DUSP12, PMAIP1, LIMK2, MRPL43, KRT33B, ST6GALNAC5, MRPL35, SLC2A1, LZTS1, MICALL1, DDX42, FKBP14, DTYMK, NINJ1, PPP1R14B, AURKAIP1, APMAP, SLC7A2, TMED7, PGCKA1, EFR3B, COL8A1,
NAGPA, SLC20A2, HNRNPA2B1, LYAR, BAHD1, TMX2, SLC25A39, SGO2, PPP2R5D, LPGAT1, NCKAP1, FKBP2, ELMOD3, CARHSP1, LBHD1, PFKFB4, TLCD5, DDIAS, CSTB, RFT1, MRPL17, KCNN4, TYMS, ARHGAP29, EEF1G,
SERINC2, LZTS3, MXRA8, DHFR, FZD9, NLRC5, CERS6, RALGAPB, DSEL, LARS2, TCP11L1, CELF1, APLP2, TRIM6-TRIM34, SPTAN1, RAB32, C19orf33, PSMC4, ITM2C, TMEM120B, RAD51C, HPCAL1, FIP1L1, LRRC37B, TREX2,
GADD45GIP1, ZNHIT2, PTPRM, THOC7, MIEF2, GTPBP6, SSNA1, URGCP-MRPS24, SV2A, ZDHHC16, SLC35E1, LPP, MFAP3L, MCAM, SH3GLB2, MYCBP, ZFAND2B, SLC27A5, PET117, ATP5MC2, DRAP1, HTATIP2, ARHGEF17, CYB5A, RIMS4,
WFDC2, TRIM62, FBXW9, CNOT12, PIGO, ZXDC, ZNF276, EIF4G1, PLPP4, KDM2A, ARID3B, CSRP1, RALB, GNA11, MYO1B, LMNA, RBMS2, MTMR3, TNNC1, TATDN1, SLC25A42, STK38, ASPM, MLLT1, AFAP1L1,
PTP4A2, GGCT, RNF130, HOXB7, SWSAP1, BLOC1S4, WDR77, SLC2A4RG, FBRSL1, RAD51D, FLYWCH1, FLII, ZNF703, ATRIP, RCBTB1, CTSC, OAZ2, CHAC1, CYTH3, SEPTIN5, SH3BP4, RBBP5, EIPR1, ATP1B3, SLC25A51,
APBA2, SH3BGRL3, RHOC, IQGAP1, TMEM9B, MYO19, SLC9D1, MRPL40, SOX17, AK5, MRPS35, ANOS1, AMZ2, MRPL38, CUTA, L3MBTL2, UBASH3B, AIDA, BAZ2A, SNX2, DNASE2, ITPKA, NDUFC1, NUAK1, SURF6,
TMEM63B, SAMD14, TMSB4X, SIN3B, KPTN, COQ2, CLU, POM121, AP3M2, PTPRJ, MZT2B, SLC25A2, CHAMP1, CLIC1, MRM1, NACC2, CDC25A, CPA4, PCLO, HERC1, PWP1, SEMA3B, PLEKHO1, SUV39H1, DDOST,
BCAM, BLOC1S1, CDH4, FBXL15, CTNNAL1, NUDT16L1, TMSB10, ANTKMT, AP1S1, FBXO22, BCL2L2, KDELR1, CLDN1, FAM43B, WARS2, GMCL1, FLNC

Gene set: BB-64-EE60_1uM
Dose=1uM, US10112926, Example 7, Phosphatidylinositol 3-Kinase gamma (PI3Kgamma) Inhibitors targeting PIK3CG (Novartis, 118470204)
Link: https://pubchem.ncbi.nlm.nih.gov/compound/118470204
